Organism: Rattus norvegicus
Source: Enrichr library TG GATES 2020
Set type: genes differentially expressed in rat or human cells and tissues after a compound
Resource: https://toxico.nibiohn.go.jp/english/

Genes (41):
- Gsta3 (glutathione S-transferase alpha 3)
- Lrp11 (LDL receptor related protein 11)
- Col1a1 (collagen type I alpha 1 chain)
- Loxl2 (lysyl oxidase-like 2)
- S100a9 (S100 calcium binding protein A9)
- Ezr (ezrin)
- Abcg5 (ATP binding cassette subfamily G member 5)
- Eif3a (eukaryotic translation initiation factor 3, subunit A)
- Ago2 (argonaute RISC catalytic component 2)
- Slc34a2 (solute carrier family 34 member 2)
- LOC102555400
- Rtp4 (receptor (chemosensory) transporter protein 4)
- Ildr2 (immunoglobulin-like domain containing receptor 2)
- RT1-CE5 (RT1 class I, locus CE5)
- Hsd17b7 (hydroxysteroid (17-beta) dehydrogenase 7)
- Lgsn (lengsin, lens protein with glutamine synthetase domain)
- Omd (osteomodulin)
- Slc4a1 (solute carrier family 4 member 1 (Diego blood group))
- Ces1d (carboxylesterase 1D)
- Abcg8 (ATP binding cassette subfamily G member 8)
- Lox (lysyl oxidase)
- Spink1 (serine peptidase inhibitor, Kazal type 1)
- Rsad2 (radical S-adenosyl methionine domain containing 2)
- Tmcc2 (transmembrane and coiled-coil domain family 2)
- Ugt2b1 (UDP glucuronosyltransferase 2 family, polypeptide B1)
- Csad (cysteine sulfinic acid decarboxylase)
- Epb41 (erythrocyte membrane protein band 4.1)
- Obp3 (alpha-2u globulin PGCL4)
- Mx1 (MX dynamin like GTPase 1)
- Cisd2 (CDGSH iron sulfur domain 2)
- Setd5 (SET domain containing 5)
- Mgll (monoglyceride lipase)
- Cyfip2 (cytoplasmic FMR1 interacting protein 2)
- Vbp1 (VHL binding protein 1)
- Trib3 (tribbles pseudokinase 3)
- Epha3 (Eph receptor A3)
- Nrbp2 (nuclear receptor binding protein 2)
- Popdc2 (popeye domain cAMP effector 2)
- Ubash3a (ubiquitin associated and SH3 domain containing, A)
- Grem2 (gremlin 2, DAN family BMP antagonist)
- Atg10 (autophagy related 10)

Set: 14d TLB
